Gene set: alfuzosin-3203
Species: Homo sapiens
Database: Harmonizome dataset CMAP Signatures of Differentially Expressed Genes for Small Molecules
Set type: small molecule perturbation
Association: gene-small molecule associations by differential expression of gene following small molecule perturbation
Measurement: gene expression by microarray

Increased expression (96):
ABCA1, ACSBG1, ADRB1, AFDN, ASIC4, BTNL3, CACNB4, CAMK1D, CAND2, CCN2, CCRL2, CDHR2, CDK19, CEACAM7, CHI3L1, CHRNB1, COL3A1, CORO2B, CPQ, CYP2D6, DCBLD2, DDX3Y, DOCK6, ENTPD1, ETV7,
FAM13C, FBXL7, FN1, GAP43, GLIPR1, GLP1R, GLRA3, GNA15, GSTT4, HAPLN1, HBS1L, HIF3A, IFT54, IGHG1, IGHM, IL12B, JMJD4, JPH3, KCNA1, KCNH6, KIAA0087, LCOR, LINC03124, LLPH, LMTK1,
LPL, LRRC8B, LRRK1, MEG3, MTA1, MTRF1L, NOX5, NPAS1, NPAS2, NPTX1, NR4A2, NTRK2, NYNRIN, ODAD2, OPRPN, PATZ1, PCDHGA1, PDGFRB, PKD2L2, PKNOX1, POU1F1, POU6F1, PPP1R15A, PRX, RAB30,
RAPGEF1, RPL23AP32, RPS6KA2, RSU1, RUNX1, SAFB, SNAI2, SOD2, SORBS1, SPRR1A, SYN3, SYNPO, TAS2R10, TK2, TMEM144, TOX, TRPC1, TRPC7, ZC3H7B, ZNF280A, ZNF747

Decreased expression (98):
AMT ARHGDIB ARID3B ART1 ASAP1-IT1 BAHCC1 BMP4 C6orf47 CA5BP1 CASP3 CHAC1 CHST8 CLCN2 CLN6 CMKLR2 CST6 CTDP1 CYP20A1 CYP2R1 DGAT1 DSCAM EFNA3 ELOVL4 EMID1 ETAA1
FADS2 FBXL15 FEM1C FLJ22184 GABRB2 GALK1 GFPT2 GLI3 H2AC16 HMOX1 HNRNPA3P1 HOXD11 IL15RA IQSEC2 IRF2BP1 ITGA10 ITGA5 JHY KAT2A KLF2 KLF7 LDHB LMO2 LPXN LYZ
LZTS3 MICAL3 MTNAP1 MUC3A MVP MYO1E NIPAL2 NUDT18 PAIP2B PCDHB13 PDE12 PLEK2 POLR3D POMT2 PRICKLE3 PRSS16 RAD54L2 RASAL1 RECQL4 REEP4 RFTN1 RNF121 RNF122 RPH3AL SAV1
SCPEP1 SDC3 SIGLEC15 SLC35C1 SLC39A1 SMARCD3 SRD5A3 STAG3 SULT2B1 TAP1 TBC1D17 TCTN2 TICAM1 TNKS2 UBXN6 USB1 USP19 VGF XAB2 ZNF324 ZNF428 ZNF696 ZNF8
